Gene list: CRCGN015_MCF10A_48H:I15
Species: Homo sapiens
Database: Harmonizome dataset Carcinogenome Chemical Perturbation Carcinogenicity Signatures
Description: toluene diisocyanate 11.31 um perturbation at 48 h in MCF10A (Carcinogenome)
Set type: small molecule perturbation
Association: gene-small molecule perturbation associations by differential expression of gene following small molecule perturbation
Measurement: gene expression by L1000 assay

Increased expression (10):
GRB10 DNAJB2 STK25 MEF2C MINDY1 DHX29 AGL MKLN1 PSMD1 EFNB2

Decreased expression (10):
PSMD10, TUBB6, DNAJA3, MT2A, S100A8, DCK, COG2, BEX3, NXT1, PAM16
